# Stella Excessive Novo Oogenesis GSE78149 6

Organism: Mus musculus
Source: Enrichr library RNAseq Automatic GEO Signatures Mouse
Set type: genes differentially expressed between conditions of a GEO RNA-seq study

Up-regulated or higher (250):
Gm16270, Uhmk1, Dppa3, Rfpl4b, Zfp54, B020004C17Rik, GM15662, Msantd5f7, Lilrb4b, Zfp352, Gm8032, Gm12612, AA543401, Psg16, Gm12617, P2rx7, Chka, Hba-a1, Trim43a, Gm42533, GM10718, mt-Nd2, Spopfm1, Prame62, Eif1ad10,
Mtrnr2l7, Dkkl1, Cwc22rt7, Gm773, Suz12, Tex101, Capsl, Tcstv6a, Lta, Gm12896, Gm12624, Gm8116, Gm12627, Gm12616, AF067063, Catsperz, Exoc3l2, Lck, RP23-402O17.1, GM17420, Pabpn1, Cux2, Agmat, Ccdc160, Kdm3a,
Gm28438, Sms, Gm12626, Gm5852, Gm21037, Tnfaip8l2, Gm9531, Ctsc, mt-Atp8, Spdye4b, Omt2a, Tdpoz9, Actn2, Ifi35, Gm12621, Bcl2l14, Gm6882, Gm5117, Zfp353-ps, Ccnjl, GM10720, Tmem72, Scd1, Tdpoz5, Gm12614,
Esp24, mt-Nd4l, Mageb6-ps, Guca1a, Obox3-ps5, Eif1ad7, Slc25a20, Gm6189, Pygm, Gm28645, L1td1, Kcne1, Pim1, Sfi1, Alyreffm8, Fthl17d, AA623943, Adcy2, Mt1, Tdpoz7, Flvcr2, Zfy2, Msantd5f3, Rln1, Hexb,
Btbd35f11, Gm5612, Rab39a, Prps1, A630001G21Rik, Gm5541, Tdpoz8, Gm16478, Papolb, Rpp25, Gm5543, Gm4204, AC133103.5, Usp9y, Nefl, Hes1, Pramel18, 2610318N02Rik, Plaat3, Pramel6, Gm13498, Snrpg, Rbpj-ps3, HIST1H2AP, Gpr161,
Slc27a5, Gm5335, GM21293, Gm11546, A430060F13Rik, Cwc22rt1, Cst9, Tmem92, Amhr2, Alyreffm16, GM21915, Gm13040, Zfp30, Pramel3a, AC165294.3, Prkcq, Rpl3l, Cnn2, Hba-a2, Npc1l1, Btbd18, Tcea1-ps1, Cwc22rt5, Gm13360, Gm21542,
Obox8, Ddx3y, Gm5435, Cwc22rt2, Gm4850, Gm15455, Gm4799, Cwc22rt6, Atcay, Obox3, Tdpoz3, Gm12619, Alyreffm17, Rpl3-ps1, Pramel39-ps, Gm43117, Calcoco2, Mfap5, Gm11517, Tnfrsf22, Zic3, Zcchc13, Fcgr3, Pramel43, Igkv6-14,
Spz1, Gm12895, Gna15, Cd200r1, Gm11544, Zfp280c, Lat, Pramel7, P4ha2, Gm12613, Eif1ad5, Gm8730, Stac2, Wfdc18, Zbtb8a, Tdpoz1, Bag3, Grip2, Cetn1, Ficd, Dusp26, Tdpoz9-ps1, Gm5542, Cst6, Ajap1,
Dagla, Icam1, Spata31f3, A2m, GM10721, Pramel3d, Cwc22rt4, Cyp2d41-ps, Pgk2, Parp10, Nme2, 1700013H16Rik, Gm12620, Alyreffm15, Mt2, Fthl17b, Spopfm2, 4930578G10Rik, Gm12622, Eif1ad3, Slc34a2, Tnfrsf13b, Eif2s3y, Klhl11, Eva1a,
Pramel3c, Rps18-ps6, RP24-147O12.1, Abca17, Gm13394, Eif1ad8, Gm7957, Crxos, Niban1, Gm10230, 4930579F01Rik, Gm15739, Urah, Omt2b, Obox6, Gal, Gm4971, Smtn, AC140365.1, Trim43b, Tcstv5a, Pramel3e, Tsx, Zfy1, GM21731

Down-regulated or lower (250):
2310033P09Rik, 4930562C15Rik, Acer3, Acp1, Akr1a1, Akr1c21, Apeh, Arl2, Arpc1b, Astl, Atp5f1e, Atp5mf, Atp5pd, Atp5po, Atp6-ps, Atp6v1e1, Bloc1s1, Bud31, Cage1, Ccl27a, Ccno, Cct5, Cd164l2, Cenpm, Chchd6,
Cimip1, Cirbp, Cisd1, Cnbp, Commd1, Cope, Cops3, Cops5, Cops6, Cox16, Cox4i1, Cox7a2l, Cox7c, Cpeb1, Cpsf4l, Crbn, Cst3, Ddx25, Dera, Dmap1, Dnmt1, Dppa5a, Eif1ax, Eif3g, Eif3k,
Eif3m, Elobl, Elp6, Emg1, Ergic3, Exosc4, Fbxw15, Fbxw20, Fbxw24, Fbxw26, Fstl1, Ftdc1, Ftdc2, Gadd45gip1, Gdf9, Gdpd1, Gja4, Glmn, Glrx, Gm10039, Gm10146, Gm10193, Gm10359, Gm10705, Gm12168,
Gm12671, Gm12918, Gm13167, Gm14388, Gm14443, Gm15427, Gm15452, Gm15500, Gm15542, Gm1866, Gm20509, Gm20657, Gm21244, Gm4374, Gm4459, Gm5776, Gm6264, Gm6505, Gm6863, Gm8797, Gm9791, Gm9794, Gpr20, Gstt2, Gtf2a1l,
Gtf2h2, Gtsf1, H1f8, H2ac19, H2bc4, Hexd, Hint1, Hsd17b8, Hsp90aa1, Hsph1, Igbp1, Igfals, Kat8, Kdg4, Kdm5d, Khdc3, Kpna2, Lamp1, Lancl1, Lbr, Ldhb, Mapk1ip1, Mbl2, Mcoln1, Med17,
Med8, Miox, Mocos, Mos, Mrpl35, Mrpl55, Mrpl58, Mrps18a, Mrps22, Mrps31, Mterf4, Mtg1, Naa38, Nat8f1, Nat9, Ncapg, Ndufa8, Ndufa9, Ndufb11, Ndufb4, Ndufb4c, Ndufb7, Ndufc2, Ndufs5, Ndufs7, Ninj2,
Nkd1, Nlrp14, Nlrp5, Nos3, Npm2, Oas1c, Oas1e, Oas1h, Ooep, Or1ab2, Otub1, Padi6, Pak2, Pam16, Pam16l, Park7, Patl2, Pdcd7, Pdzk1, Pfdn1, Pfn1, Plat, Polr1has, Pop5, Ppp2r5a,
Prom1, Psma6, Psma7, Psmb1, Psmb4, Psmb6, Psmb7, Rars1, Rbbp9, Rdx, Rex1bd, Rnaset2b, Rnf8, Rpl10-ps1, Rpl10a-ps1, Rpl15-ps3, Rpl36a-ps2, Rpl37rt, Rps13-ps2, Rps4x, Rps6-ps4, Rsph3b, Sdhb, Sdhd, Serpine2,
Setd4, Aig1, Sgf29, Sil1, Skp1, Slc25a26, Slc5a2, Smarce1-ps1, Smc4, Spc24, Srrd, Ssb, Sumo2, Surf1, Sypl1, Tacc3, Tdrd5, Tex264, Tex30, Thap7, Timm13, Timm17a, Timm9, Tlcd2, Tle6,
Tmem14c, Tmem245, Tmem50a, Tpra1, Tspan3, Tuba1b, Tuba1c, Tubb4b, Tubb6, Txndc9, Txnip, Ubb-ps, Ubc, Uqcrc2, Uqcrq, Use1, Xxylt1, Zar1, Zfp473, Zkscan3, Znrd2, Zp1, Zp2, Zp3

Study: GSE78149
